Organism: Homo sapiens
Source: Harmonizome dataset LINCS L1000 CMAP Signatures of Differentially Expressed Genes for Small Molecules
Set type: small molecule perturbation
Association: gene-small molecule associations by differential expression of gene following small molecule perturbation
Measurement: gene expression by L1000 assay

Increased expression (22):
- COL4A5 (collagen type IV alpha 5 chain)
- PDLIM1 (PDZ and LIM domain 1)
- H2AC6 (H2A clustered histone 6)
- PHLDA1 (pleckstrin homology like domain family A member 1)
- CHST1 (carbohydrate sulfotransferase 1)
- ACTN1 (actinin alpha 1)
- EXOSC4 (exosome component 4)
- CLEC2B (C-type lectin domain family 2 member B)
- ANXA10 (annexin A10)
- ITGA6 (integrin subunit alpha 6)
- SQSTM1 (sequestosome 1)
- FOSL1 (FOS like 1, AP-1 transcription factor subunit)
- H2BC6 (H2B clustered histone 6)
- KRT18 (keratin 18)
- TFPI (tissue factor pathway inhibitor)
- H2BC12L (H2B clustered histone 12 like)
- MELK (maternal embryonic leucine zipper kinase)
- OAT (ornithine aminotransferase)
- H2BC7 (H2B clustered histone 7)
- 1060P11.3
- H2BC12 (H2B clustered histone 12)
- CCND1 (cyclin D1)

Decreased expression (54):
HILPDA, CXCL12, CRNN, IGFBP5, PDZRN3, SERPINB9, CCNG2, KRT13, LMCD1, ATP1B1, CDH3, OSR2, EIF1AY, MARCKSL1, TNC, CHRDL1, CD24, CEACAM5, SOX4, MAB21L1, UBE2A, ESR1, DDX3Y, SLC5A6, NME4,
CEACAM6, RHCG, UCHL1, NREP, CDK1, MAPKAPK5, SCGB2A2, C14orf132, TOP2A, OLFML3, HOXA10, NEDD9, GPX3, MLLT11, VLDLR, UBE2C, PCP4, CD200, HMGCS1, PAPSS2, CDC25B, RHOB, OLFML2A, CYP1B1, TLE1,
IGFBP3, SCD, TFAP2A, CALR

Gene list: BRD-K76401790_JNK-IN-5A_HA1E_24_h_1.11_um
